Il-27 Prdm1 Maf Scrna-Seq GSE158967 2
Mus musculus, Enrichr library RNAseq Automatic GEO Signatures Mouse

Study: GSE158967
Set type: genes differentially expressed between conditions of a GEO RNA-seq study

Up-regulated or higher (249):
1600014C10Rik, Acot7, Acot8, Acot9, Acsbg1, Actg1, Actn2, Adap1, Adora2a, Agfg1, Alad, Alcam, Aldoa, Amz2, Anxa11, Anxa2, Anxa6, Aopep, Aplp1, Apobec2, Apol10b, Apol9b, Ass1, Atp2b4, Atxn1,
Aurkaip1, Bak1, Bcl2a1b, Bcl2a1d, Bhlhe40, Borcs8, Bri3bp, C1qtnf6, C2cd4b, Ca2, Cacna1s, Camk2n1, Capg, Casp3, Ccl22, Ccl5, Ccna2, Ccnb2, Ccne1, Cd2, Cd200, Cd200r4, Cd209a, Cd226, Cd48,
Cd5, Cd6, Cd82, Cep15, Chst1, Chst2, Chsy1, Ciapin1, Cibar1, Cisd1, Cish, Cmc2, Cmtm7, Ccr4, Coro2a, Crip2, Csnk2b, Cst7, Ctla2a, Ctsw, Cxcr3, D16Ertd472e, Dgat1, Dkkl1, Dmkn,
Dnajb11, Dnajc15, Dusp14, Dusp4, Egfl7, Endod1, Eno1, Epsti1, Etfb, Fam110a, Fam162a, Fasl, Fcrl1, Ffar4, Foxp3, Gabarapl1, Gapdh, Gem, Gimap7, Gja4, Glb1, Gm10053, Gm2a, Gna15, Gpm6a,
Gpm6b, Grb7, Grhpr, Gstt2, Gvin2, Gzmb, H2-Q7, Hcls1, Hif1a, Hmgb2, Hoxd4, Hsd11b1, Htatip2, Id2, Idh3a, Ifi205, Ifi47, Ifng, Igflr1, Il12rb1, Il2ra, Il2rb, Irf1, Isg15, Isg20,
Itgae, Itgb2, Kdm2b, Lgals7, Lgalsl, Lime1, Lin54, Tbx1, Lmnb1, Lpxn, Lsp1, Lsr, Lta, Ltb, Lxn, Ly6a, Ly6g5b, Map2k3, Map4k1, Mapkapk3, Mcm6, Mrps6, Mvb12a, Myl4, Nbeal2,
Ndfip1, Ndrg1, Ndufaf3, Nfil3, Nfkbie, Nkg7, Nmb, Nmrk1, Nrgn, Nrn1, Oas3, Pabpc1l, Padi2, Pclaf, Pdcd1lg2, Pfkp, Pgam1, Pgk1, Pgk1-rs7, Pglyrp1, Phf11a, Phf11b, Pigx, Plaat3, Plac8,
Plet1, Plgrkt, Plscr1, Pmvk, Ppp1r12a, Prr13, Psma2, Psma4, Psmb8, Psmb9, Psme2, Pstpip1, Rab19, Rabepk, Rasgrp4, Ripk3, Rnf34, Rora, S100a10, Sdcbp2, Sdf4, Sec11c, Sele, Serpina3g, Serpinb1a,
Serpinb9, Sh2d2a, Slamf7, Slc25a19, Smc2, Smpd1, Smpdl3b, Snrnp25, Sntb2, Snx20, Speer1b, Speer1e, Speer1g, Speer1j, Spn, Sqle, St14, St3gal4, Stx11, Suox, Sytl1, Sytl3, Tap1, Tbx21, Tent5a,
Tg, Tgtp2, Tipin, Tmem126a, Tmem140, Tmem254, Tnfrsf1b, Tnfrsf4, Tnfrsf9, Tnip3, Tpi1, Traf1, Trav11d, Trav12d-3, Ttc39b, Ubash3a, Ubash3b, Ubxn11, Unc119, Vcpkmt, Wnt2, Zbp1, Zbtb32, Zyx

Down-regulated or lower (250):
2200002D01Rik, Abca9, Abl2, Adamts14, Adgre1, Adipoq, Adrb2, Aff4, Ahcyl2, AI607873, Alkbh1, Ang, Apoe, Atf3, Atp1b1, B4galt6, Bach2, Bambi, Bcl2, Bcl9, Bkgd, Blnk, C1qa, C1qb, C1qc,
C3ar1, C5ar1, C5ar2, Camk1, Ccl12, Ccl2, Ccl7, Ccnl1, Ccr1, Ccr7, Cd14, Cd300c2, Cd33, Cd68, Cd74, Cd81, Cd86, Cdk3, Cdk5rap1, Ceacam1, Cebpa, Ces2e, Cidec, Clec4a1, Coro2b,
Cp, Creg1, Csf1r, Ctsh, Ctsl, Ctss, Cttnbp2nl, Cx3cr1, Cxcl2, Cyp2c55, Cyth3, Dab2, Dapl1, Dennd1a, Dio1, Dok3, Dph5, Dse, Dusp10, Egr1, Eid1, Erdr1x, Ets2, Fcgr2b, Fcgr3,
Fcgr4, Fcgrt, Fcrl2, Fez2, Filip1l, Fos, Frat2, Frmd5, Fry, Gatad2b, Gm11346, Gna12, Gns, Gpa33, Gpat3, Gpcpd1, Gpr15lg, Gpr3, Gprasp3, Grn, H2-Aa, H2-Eb1, Hebp1, Hexa, Hmbox1,
Hmox1, Hpgd, Hpgds, Hsd17b11, Hsd3b3, Hspa1b, Ier3, Ifngr2, Igfbp4, Il6ra, Irs2, Itgb5, Itm2a, Jmjd1c, Jun, Kctd12, Kif1b, Klf2, Klhdc1, Klhl21, Kri1, Lacc1, Lamp2, Lef1, Lgmn,
Lilra5, Lmo2, Lpcat2, Ltc4s, Lypd6b, Lypd8, Maf, Mafb, Mal2, Mbtps2, Mgat4a, Mgat5, Misp, Mmp13, Mpeg1, Mrc1, Ms4a7, mt-Atp6, mt-Cytb, mt-Nd1, mt-Nd2, mt-Nd4, mt-Nd5, Mt1, Nav2,
Nceh1, Nectin4, Nlrp3, Npl, Nsg2, Ntpcr, Olfml3, P2ry12, P2ry13, Pdgfb, Pdlim4, Pf4, Pla2g15, Pla2g7, Plek, Plekho1, Ppfia4, Ptgs1, Ptprh, Rab3il1, Rap2a, Rap2b, Rasgrp2, Rhob, Ripor2,
Rlim, Rnase4, Zfp36, Rtn1, S1pr1, Sack1h, Satb1, Sec14l1, Sectm1b, Selenop, Sell, Sh2d1a, Sh3bp5, Siah2, Siglech, Sirpa, Slamf9, Slc15a3, Slc16a5, Slc25a23, Slc29a3, Slc30a10, Slc51b, Smagp, Smim10l1,
Sntg2, Snx2, Sox4, Spats2l, Spint1, Sptssb, Ssbp2, Ssh2, St6gal1, Stab1, Sult1d1, Tanc2, Tasl2, Tcf7, Tdrp, Tgfbr1, Tgfbr3, Tle1, Tlr12, Tmcc3, Tmem119, Tmem176a, Tmem176b, Tmem64, Tmem86a,
Tnrc6c, Tpd52, Traj18, Trav11, Treml2, Trf, Trim13, Tsacc, Tsc22d3, Ttc28, Tubb2a, Txk, Tyrobp, Ubr1, Ugcg, Ulk1, Vipr1, Wfdc17, Zfand2a, Zfhx3, Zfp281, Zfp710, Zfp978, Zmynd15, Znrf3
